Organism: Homo sapiens
Source: Harmonizome dataset RummaGEO Gene Perturbation Signatures
Set type: gene perturbation
Association: gene-gene perturbation associations by differential expression of genes across RNA-seq samples from NCBI GEO
Measurement: gene expression by RNA-seq

Increased expression (13):
MAMDC2, HSP90B1, PKM, MSLN, RPLP0, KLHL13, S100A4, GLUL, ALDOC, RPS2, HMGCS1, GPATCH4, PSMC3IP

Decreased expression (95):
HERC5, ITGB8, SLC39A10, OASL, SDC1, ITPR1, SACK1A, ARNT2, SLC20A1, IFI44, F11R, PLEKHA6, CD83, TNFSF4, HES2, AMIGO2, ITGA2, HSPA5, OBI1, CDH10, SRGAP2, EPGN, SLC16A6, RIMKLB, HEG1,
PGM2L1, ADCY7, IL20RB, VDAC2, SERPINH1, GPCPD1, WFDC1, PCSK1, UNC13A, ITGB5, PDK4, GLMN, NTN4, FGF21, FGF7, MVP, CRYBG1, PLPPR2, BMP6, RIGI, TFPI, PCDH1, ABCC3, SECTM1, GDF15,
OTULINL, RXFP1, ANKRD42-DT, ETV5, SERPINE2, TMC5, SDR16C5, IFI16, STEAP4, SLC16A2, VLDLR, ITGA6, RNF182, SLC2A3, STRA6, CCL5, HBP1, FBXO21, TNXB, SERPINB5, KRT17, BCO2, CLMP, ABCA1, DSC3,
IGSF3, ITGA5, GALNTL6, ENPEP, MAP3K15, PRKD3, TGFBR1, PTPRU, PHLDB2, TENM3, IL4R, HDAC9, MYO1E, COL13A1, CYP19A1, CCDC177, COL15A1, CHRNA9, CASP1, MFAP5

Gene set: GSE172019_2_v_3_rnf2_human
condw cell line hela rnf219 ko + wt actd vs condko cell line hela rnf219 ko actd (RummaGEO, )
Study: GSE172019
Link: https://rummageo.com/term-search?q=GSE172019
